Organism: Mus musculus
Source: Enrichr library RNAseq Automatic GEO Signatures Mouse
Set type: genes differentially expressed between conditions of a GEO RNA-seq study

Up-regulated or higher (250):
Mrtfa, Klhl30, Rem2, Col5a3, Fam167a, Ano8, Pofut2, Wnt7b, Cldn4, Zeb2, Chrna1, Hyal2, Gpr25, Cd151, Garem2, Cd1d1, Stac2, Gpc1, Zbtb47, Adam12, Prmt2, Tnfrsf11b, Clcf1, Ifitm10, Clu,
Erfe, Ppm1j, Cyth2, Tubb3, Fbxo32, Efna4, Inhba, Sh3bp2, Acot12, Mcam, Ormdl3, Sla, Map2k1, Syt11, Rcn3, Vegfa, Add2, Ucn2, Tgif1, Pmepa1, Acvr1, Hmcn2, Ubtd1, Crlf1, Relt,
Septin9, Mdga1, Cfap43, Parvb, Polb, Mmp9, Prdx5, Fam171a2, Frmd4a, Kif3c, Col12a1, Lrp12, Svbp, Plaat3, Dyrk3, Tnnt2, Olr1, Adgra1, Vegfc, Gjc1, Homer3, B4galt7, Rasa3, Cald1, Ass1,
Pcolce2, Septin6, Prag1, Dll4, Glipr1, Col7a1, Tln2, Rnf19b, Lif, Mex3b, Jup, Scx, Lce1f, Gabre, Snn, Uchl1, Tnc, Tead2, Pdlim7, Mab21l4, Gdpd1, Tec, Has2, Stx6, Plxnd1,
Rgs12, Pgf, Nt5e, Ext1, Cxxc5, Pla2g15, Tnfrsf12a, Cttnbp2nl, Junb, Mroh3, Arhgef19, Gm8113, Tgfb1, Grem1, Il11, Kctd5, Rgs17, Mdfi, Csgalnact1, Hmga2, Lmcd1, Chst3, Sdc1, Chst11, Cdk5r2,
Ccn2, Sema7a, Tyro3, Zfp428, Ramp1, Gab2, Col18a1, Fgfrl1, Ankrd1, Ctxn1, Pthlh, Itga11, Cadm4, Ppfibp1, Abtb3, Rasgrp3, Clec7a, Map3k20, Syn1, Csnk1e, Nat8l, Pdgfb, Vat1, St6galnac4, Jag1,
Fgfr1, Tmem119, Efnb1, Tmem132a, Mex3a, Hsd3b7, Stk17b, Dusp9, Bhlhe40, Itga5, Aldh1a3, Tg, Arl4c, Fbln2, Trim66, Ssbp3, Pitpnc1, Lrp4, Mpzl1, Tmsb4x, Pdgfa, Nrarp, Brsk1, Plau, Ak1,
Ldb1, Cdkn2b, Npr2, Cdk9, Ctxnd1, Spsb1, Ctsw, Msn, Rhob, Odaph, Pfkfb4, Ccn1, B4galt3, Adamts6, Cyth4, Dbn1, Atosb, Ccbe1, Fam89b, F2r, Gata2, Shf, Rhoq, Inava, Sema4c,
AI846148, Tpbg, Thbs1, Wnt9a, Wipf1, Tmem59l, Frmd6, Cdh15, Hbegf, Nuak1, Megf10, Ttc39c, Ube2f, Atp2b4, Slc20a1, Fcrlb, AC164883.2, Zyx, Dok7, Fn1, Rbpms2, Timp1, Ier3, Crocc2, Wnt11,
Gper1, Bmp1, Sdc3, Gadd45a, Wsb1, Ankrd13b, Cacnb3, Ptk2b, Plin2, Cldn23, Baalc, Marcksl1, Ppp1r18, Smox, Ykt6, Tnfrsf23, Cdk17, Gjb3, Plekho1, Mmd, Anks1b, Fstl3, Blcap, Endod1, Zswim6

Down-regulated or lower (250):
Ampd3, Sepsecs, Pcx, Hpse, Klra4, Fgd4, Rnh1, Exph5, Slc25a12, Neurl1b, Uap1l1, Sfxn1, Lurap1l, Megf9, Acsl5, Otud1, Prr15l, Perp, Ston2, Ncoa4, Ppl, Abcd3, Ugt1a7c, Zbtb16, Smim1,
Nr3c1, Rbm47, Fgfbp1, Efemp1, Cmtm4, Neu2, Plch1, Bicdl1, Tjp3, Tmem63a, Paqr5, Nceh1, Slc26a2, Eps8l2, Akr1c19, Epn3, C4bp, Nek8, Rnf39, Anks4b, Smpd3, Eva1c, Nr3c2, Prkab1, Ak3,
Foxa2, Sowahc, Ano9, Stard4, Sh3bp5, Sgpp2, Sult1d1, Golm1, Slc35c1, Cldn2, Tmem176a, AA986860, Cdh1, Pcsk6, Gclc, Tnip3, Stc2, Sgms1, Pfkfb2, Trim65, Crb3, Ccdc14, Lima1, Urgcp, Rassf6,
Slc30a4, Phf19, Mboat1, Grb7, Ttc7, Prrt1b, Erbb3, Gm5300, Scel, Mylk, Lrrc1, Gas2l3, Kat2b, Kcnj11, Sult1c2, Chmp4c, Styk1, Tbl2, Ppm1l, Frmd4b, Gnai1, Cavin2, Stxbp6, Vsig1, Rnf43,
Anxa4, Etl4, Plekha7, Cys1, Myrf, Cobl, Tex2, Sema4a, Msln, Glul, Atp4a, Lmo7, Marcksl1-ps4, Retreg1, Tgfa, Dennd11, Rnf141, Mlph, Grb14, Psrc1, B3gnt3, Tent5b, Foxred2, Cpt1a, Hs3st1,
Wfdc2, Adam9, Gcnt3, Rps6ka1, Rnf128, Psat1, Agpat5, Met, Kitl, Slc25a48, Bst1, Abcc8, Arhgef16, Depp1, Phka2, Krt19, Tmem106b, Mpp7, Arhgef26, Zfp672, Hnf1a, Osbpl6, Pdx1, Wwc1, Arhgap18,
Sh2d4a, Pls1, Zc3h12c, Mal2, Cfb, Chn2, Llgl2, Mcu, Sgpp1, Pabir2, Lgr4, Sema6b, Ggt6, Gpd1l, Lactb2, Oxct1, Oxr1, Raph1, Abcc3, Syne3, Tpk1, Sft2d2, Fmnl2, Atp7b, Tkt,
Thsd4, Sorbs3, Herpud1, Sack1e, Zhx1, Dbt, Fzd5, Sort1, Fut2, Nedd4l, Gm5089, Ezr, Myo6, Ubl3, Prr15, Trnp1, Pafah2, Ccdc27, Trim25, C2cd5, Zan, Rasgef1b, 1700025G04Rik, Itih2, Sema3c,
Dlk2, C1qtnf6, Proser2, Lonp1, Ptprr, Acsl1, Camk2d, Madd, Gphn, Rasgrf2, Slmap, Tspan8, Wdr90, Dop1b, Ahcyl2, Bcl2l1, Slc7a5, Spint2, Fam149a, Atp1b1, Abcb7, Epha7, Clic5, Ccl20, Magi3,
Pik3c2g, Prss16, Ctdspl, Mknk2, Ces2g, Vars2, Lcor, Fam43a, Gabpb2, Xk, Lratd2, Eps8, B4galt6, Mtmr1, Rdx, Per1, Tars3, Sim2, Iqgap2, Mlxipl, Irf6, Map3k5, D630039A03Rik, Plekha6, Tspan15

Gene list: Calcium Partial Emt Carcinoma GSE157892 1
Study: GSE157892
